Set: Navitoclax
Species: Homo sapiens
Database: Enrichr library LINCS L1000 Chem Pert Consensus Sigs
Set type: genes differentially expressed after treatment with a drug or compound
Resource: https://maayanlab.cloud/sigcom-lincs/#/Download

Up-regulated or higher (245):
DLC1, IMP4, CDC20, HMGA2, DCTPP1, SPRY1, COL4A2, SRP72, PODXL, EML4, ARHGDIB, CTPS1, AK2, DUSP12, SLIRP, GTF2I, KCTD12, SUB1, MKI67, APOD, SLC24A3, NPY1R, TSEN2, LMAN1, SPRY4,
CDCA3, NOP56, IGF2BP3, NAT1, BOP1, NUP93, TIPIN, CXCL14, LYPLA1, DPH2, SKP2, UAP1, CCDC86, ZWILCH, RPIA, C7, RFTN1, NCBP1, IDH3A, POSTN, PBK, PHLDA1, NME1, CLIC5, MCM2,
SRSF7, TFDP1, DCBLD2, SETBP1, LPP, IGF1, SNRPD1, TCN1, MGLL, IRAK1, NRP1, KIF23, HNRNPAB, MCM6, DDX21, HOXB7, MCM3, CARD10, CDK6, F5, TMEM185B, DPP4, ERLIN1, BCHE, TFF3,
RUVBL1, IL6ST, ANPEP, NR2F6, HOXC6, RRM2, NBPF10, CDCA4, ANO1, LRRFIP1, RIOX2, NLE1, REV1, TYMS, HELLS, NFATC3, A2M, HOXC10, CCL2, NOLC1, ELK3, NT5E, CA12, PCLAF, FABP5,
LAP3, PCM1, HNRNPD, NOP16, UTP20, METRN, ADGRG2, PRDX2, CALD1, LAMB1, HOXB6, PKP2, TACSTD2, HEATR1, ATAD2, RRP15, PPRC1, LPL, FAM216A, IGFBP1, POLR3G, CTDSPL, MCM10, SMCHD1, TIMM9,
POLE2, C4BPA, FAM120A, BYSL, MCL1, RGS5, TAOK3, LRIG1, LSM6, EIF4G1, ADCY1, TXNL4A, TRIM14, PCNA, MACF1, MYC, CCND1, DUSP7, NR2F2, SCGB2A2, SCYL2, CD44, LAMP5, DKK1, UCK2,
FABP4, LSM5, SRSF1, ITGA6, PDE3B, PPIF, TGFBR3, HOMER2, MSLN, TPPP3, EEF1D, GRB14, PNO1, CDK2, RET, TFRC, ADH1B, TGFBR2, ZEB1, TXN, NES, SFRP1, FOSL1, LARP1, SASH1,
APEX1, IL33, SLC20A1, PTPRZ1, TM4SF4, SPINK1, BCAR3, CDC25A, PFAS, SNRPA1, ECPAS, WDR77, E2F2, ESR1, HOXB2, NPM1, ANXA10, ABCE1, EDEM3, BAZ1A, PWP1, ASAP1, EIF5B, NID1, RBMS1,
SCRG1, DKC1, EBNA1BP2, NAA15, ANAPC10, MRPL3, RBM34, FNDC3B, PLK1, TOP2A, WDR74, BRD4, HNRNPM, PSAT1, ITIH5, ITPRID2, TAF9B, POLR3B, RBBP8, SRM, SCGB2A1, PAICS, KIF20A, KLF6, SNRPE,
AGTR1, IL1RAP, PRC1, GSPT1, PDZK1, NVL, CTSC, HEY2, ITSN1, SLIT2, GINS2, THBS1, ASRGL1, CENPN, C3, SLC43A3, DUSP6, PLAT, SLBP, DTL

Down-regulated or lower (240):
APOBEC3B, ZDHHC4, DNAJB2, S100A8, ABCC1, EPHB2, ORAI3, FAM117A, GGH, KRT5, TCEA2, KYNU, ATF3, CSTA, TPSAB1, ABHD4, ATP2C1, SEL1L3, LGMN, TNNT1, TMEM106B, KRT17, GPNMB, CD9, CADM1,
COCH, AAMDC, AKR1C2, PPL, KDM3A, TNFSF13, PNRC1, NR3C1, GPR137B, ABCB6, KRT6A, CASP9, DLK1, NCF2, NENF, HACD1, MEF2C, S100A9, UCHL1, TFDP2, HLA-DQA1, SPINT2, GGT1, TSPO, ALDH3A2,
RIMS3, KLHL24, PI3, TARP, TUBA4A, BBC3, TMEM45A, AKR1C3, LMBRD1, ZSCAN31, TRIM16, TMEM135, GRN, IL32, CAT, ACOT13, TWIST1, GMPR, MAP1LC3B, PCP4, NUPR1, PCCB, RRAS, HMGCS1, SERPINI1,
TOX, FTH1, CRISPLD2, FBXO34, PBXIP1, LTA4H, ACKR3, KRT15, OPTN, CCNG1, ITFG1, DHCR24, HBP1, SLC67A1, CLU, TSPAN4, AKR1B1, SREBF2, BASP1, MXI1, BEX4, CD52, NFIL3, IFITM1, GSTT1,
BAMBI, SLC25A14, BCL2A1, RNF43, SIRT3, SV2A, CHI3L1, CTNND1, LIMCH1, PLD3, GCH1, CXADR, SPATA20, COL11A1, GJA1, CSGALNACT1, SNX6, NDFIP1, LSP1, MAMLD1, SFN, P3H2, RNF5, CST3, SRD5A1,
PKIG, DNAJB1, HMGCL, EPHX1, ALDH1A1, SLC25A4, TSC22D3, G6PD, SC5D, HMGCR, UGT2B17, FGR, TKT, NPC2, ENO2, RCN1, LSS, HMOX1, STK38L, ATP8A1, BNIP3, TPSB2, TALDO1, TUFT1, BNIP3L,
NEBL, SIK1, JUNB, PRAME, CD300A, NIPSNAP1, MSMO1, COMP, HTATIP2, RRAGD, DACH1, ERG28, SGCB, ARL8B, P4HA1, SLC46A3, DYNC1I1, MYL6B, PRUNE2, CXCL9, SCPEP1, CLIC3, LBH, ERBB4, CCDC92,
CD177, TUBB4A, SLC26A3, PSAP, PFKP, CXCL13, CLCN3, PHYH, JUP, PIR, YPEL1, NDRG1, CCNG2, BLVRB, RNF167, FAM171A1, SLC7A8, ABLIM1, CCN5, TPP1, MYO6, FOXO4, JCHAIN, FGFR3, HSPB1,
DDIT4, NEU1, ALDOC, MLF1, S100A7, DRC9, AKR1C1, RDH11, YPEL5, ATP6V1D, ADA2, SESN1, PRKAR2B, RALGDS, MLLT11, CDK19, CPE, SCD, FUCA1, CAPG, P4HA2, NARF, CLCA1, LGR5, BLNK,
CDKN1A, ID4, HEBP1, QPCT, MMP12, ACAA2, VGLL4, LEFTY1, DDB2, IL2RG, ALDH2, P4HTM, ADM, GABARAPL1, MSRB2
